Organism: Rattus norvegicus
Source: Enrichr library DrugMatrix
Set type: genes differentially expressed in rat or human cells and tissues after a compound
Resource: https://ntp.niehs.nih.gov/drugmatrix/

Up-regulated or higher (286):
Aadat, Acaa1b, Acaa2, Acadl, Acadm, Acads, Acox1, Acsl1, Acsl4, Acta2, Acyp1, Adtrp, Alb, Amfr, Ankrd13c, Anxa1, Anxa5, Ap2m1, Apcs, Aqp7, Arfgap3, Armc5, As3mt, Aspa, Atp5mc1,
Atp5mf, Atp6v1f, Bckdhb, Bex3, Bsg, C5h1orf210, Calb1, Calm2, Capg, Ccn2, Cct2, Cdhr5, Cdv3l1, Chchd3, Chd1l, Chdh, Chrac1, Cisd3, Clcnka, Cldn3, Cmbl, Cmc1, Col18a1, Col4a1, Col6a3,
Cox5a, Cr1l, Crat, Cryab, Crym, Csrp1, Ctsh, Ctsl, Cubn, Cycs, Cyp2e1, Dab2ip, Dapk1, Decr1, Defb1, Dgcr6, Dnajc15, Dph3, Dstn, Dusp11, Dusp3, Dynll1, Echdc1, Eci3, Eef2,
Ehhadh, Eif2s2, Eif3h, Eif4a1, Eln, Emc10, Emc3, Enpep, Ephx1, Ephx2, Etfb, Ethe1, Exosc4, Fabp1, Fahd2a, Fam20c, Fbxw5, Fcgrt, Fgf9, Fh, Fhl1, Fkbp5, Ftcd, Fuca1, G3bp2,
Gal, Gamt, Gchfr, Gclm, Ggh, Glb1, Gng13, Gpx2, Gpx3, Grhpr, Gsta2, Herpud1, Hmga2, Hmgb1, Hnrnpk, Hsd17b10, Hspa8, Hspbap1, Iah1, Ibsp, Ifngr1, Ilk, Ipo7, Irak1, Isyna1,
Jtb, Kdelr2, Khdc4, Kmo, Lama1, Lamtor4, Ldha, Ldhal1, Ldhb, Lmbrd1, LOC103690178, LOC685548, Lrpprc, Ltap1, Luc7l2, Lypla1, Lyz2, Macroh2a1, Mdh2, Me1, Mgat4b, Mgp, Mgst1, Mif, Mrpl17,
Mrpl27, Mtarc2, Mtss1, Mxd4, Ncbp1, Ndfip1, Ndrg1, Ndufa3, Ndufb10, Ndufb7, Ndufs2, Ndufs6, Ndufv2, Nedd4l, Nedd8, Nid2, Nme2, Nomo1, Npc2, Npm1, Nptn, Nupr1, Optn, Os9, Ostf1,
Park7, Pcolce, Perp, Pex11a, Plaat3, Polr2f, Polr2g, Ppcs, Ppp1cc, Ppp3r1, Prdx1, Prkar1a, Psma2, Psma4, Psma5, Psma6, Psmb2, Psmb3, Psmb4, Psmb7, Psmc1, Psmc2, Psmd5, Psme4, Ptcd3,
Pts, Rab6a, Rapgef5, Rbm39, Rbm8a, Rbpms, Resf1, Retsat, RGD1564906, RGD1565157, Rhcg, Rnf7, Rpl12, Rpl21, Rpl23, Rpl29, Rpl32, Rpl35a, Rpl6, Rps10, Rps11, Rps17, Rps3a, Rps5, Rps6,
Rps7-ps20, Rps8, Rpsa, Rraga, Rsl1d1, Sdf4, Slc22a1, Slc22a12, Slc22a18, Slc25a3, Slc25a30, Slc2a5, Snn, Snrpel1, Sod1, Sod2, Son, Spag9, Sparc, Spp1, Spp2, Sptlc1, Stard10, Stmn1, Sub1,
Sult1c2a, Tagln2, Tarbp2, Tbca, Tgm2, Tgoln2, Tmbim6, Tmed2, Tmed9, Tmem150a, Tmem252, Tmlhe, Tnc, Tnfrsf12a, Tnfsf12, Tob2, Tollip, Tprg1l, Tpt1, Trak1, Trappc6a, Trpm7, Tsku, Ugp2, UGT1A6,
Upb1, Uqcrh, Vdac3, Vim, Vnn1, Wbp1l, Wdr1, Wdr13, Ybx1, Yrdc, Zwint

Down-regulated or lower (314):
Abca2, Abhd14a, Abhd14b, Acat1, Acsm2, Acy1, Adamts1, Adhfe1, Adi1, Adprs, Agxt2, Ahcy, Akap4, Akr1a1, Akr7a3, Aldh6a1, Ankmy2, Araf, Arf4, Arpc1a, Arpin, Atf3, Atp1b1, Atp5mc3, Atp6v0b,
Atp6v0e2, Atp6v1c1, Atrnl1, B3galnt1, Banf1, Bdh2, Bkgd, Bpnt1, Bri3, Btf3, Btg2, C13h1orf115, C18h18orf32, C1qbp, Ccl2, Ccl6, Cd53, Cd74, Cdc42, Cela1, Cisd1, Clcn1, Clp1, Cltrn, Cmpk1,
Cnppd1, Cnpy3, Coa4, Coa5, Coprs, Cops4, Cox14, Cox18, Cpq, Crtap, Cryz, Csde1, Cstb, Ctbp1, Ctsd, Cxcl16, Cxxc5, Cyb5a, Cyp4a8, Dcxr, Ddc, Ddx6, Dgkg, Dhtkd1, Dio1,
Dlat, Dpp4, Dpp7, Dpys, Dram2, Dus1l, Dusp2, Dusp5, Dusp7, Echs1, Eef1b2, Eif4g2, Ermp1, Esd, Espn, F3, Farsb, Fat1, Fbxo9, Fn3k, Folr1, Fos, Fth1, Furin, Fxyd2,
G0s2, G6pc1, Gabarap, Gadd45a, Galnt11, Gatm, Gc, Gclc, Gk, Glmp, Glod5, Glul, Glyatl2, Grn, Grpel1, Gsta3, Gstp1, Gstt3, Gucy1b2, H1f0, Haao, Hadh, Hao2, Hbs1l, Hcfc1r1,
Hibadh, Higd2a, Hoga1, Hpgd, Hsbp1, Hspa5, Id2, Id3, Idh3g, Ier2, Il33, Inmt, Ivd, Jun, Junb, Kcna2, Kgd4, Klc1, Klf6, Klk1b3, Pnp, Lage3, Lamp1, LOC100910973, LOC689601,
LOC690109, Lrp2, Lrpap1, Ltbp4, Maf, Maf1, Manba, Marchf6, Marcks, Mbd3, Mccc1, Mcee, Mgat3, Minpp1, Mmp2, Mpc1, Mrfap1, Mrpl10, Mrpl16, Mrpl41, Mrpl53, Mrps23, Mrps33, Mrps7, Msrb1,
Nat8f3, Ndel1, Ndufa5, Nfe2l2, Nlgn2, Nr1h4, Nrep, Osgin1, Pabir1, Pacsin2, Pah, Palm2akap2, Papss1, Pbld1, Pcbp1, Pcca, Pccb, Pck1, Pde6d, Pebp1, Pecr, Pfdn1, Pgap6, Pgcka1, Pgk1,
Phb2, Phpt1, Pip4k2c, Pkig, Plac8, Plau, Plbd2, Plpbp, Plpp2, Plpp3, Pnrc1, Podxl, Popdc2, Prkra, Proc, Prss8, Psph, PTHR1, Pxmp4, Pyroxd2, Rab29, Rab5if, Ran, Rbp1, Rere,
Rhoc, Rhot1, Rnf114, Rnf128, Rnf5, Rpl10, Rpl39, Rps15, Rrp7a, RT1-Da, S100a16, Scoc, Sdcbp, Sdhb, Selenbp1, Selenof, Selenop, Sephs2, Serf2, Serp1, Sert1, Sf3b2, Skap2, Slc16a1, Slc17a5,
Slc22a2, Slc25a10, Slc25a25, Slc35b3, Slc37a4, Slc38a2, Slc3a1, Slc3a2, Slc4a4, Slc6a8, Slc7a7, Smagp, Sms, Snrnp27, Snw1, Snx3, Sostdc1, Src, Srsf5, Ssna1, Ssr2, Stau1, Stmp1, Dst, Sypl1,
Tacr1, Taldo1, Tceal8, Tcp1, Tff3, Thada, Tmem126a, Tmem14c, Tmem80, Tmt1a, Top1, Tpp1, Trappc1, Trappc13, Tsc22d1, Tsen34, Tspan3, Tst, Tubb4b, Txnip, Tyro3, Tyrobp, Ubl3, Ubxn6, Ugdh,
Umod, Uqcrc2, Uso1, Vamp5, Vdac2, Vegfa, Vps29, Wbp2, Wfdc2, Yipf1, Zfand6, Zfp36, Zfp36l1, Zfp746

Gene set: Fenoprofen-52 mg/kg in Corn Oil-Rat-Kidney-5d
